Set: SA-1919551
Species: Homo sapiens
Database: Harmonizome dataset LINCS L1000 CMAP Chemical Perturbation Consensus Signatures
Set type: small molecule perturbation
Association: gene-small molecule associations by differential expression of gene following small molecule perturbation
Measurement: gene expression by L1000 assay

Increased expression (1):
- MAP7 (microtubule associated protein 7)

Decreased expression (1):
- RPS4Y1 (ribosomal protein S4 Y-linked 1)
